Organism: Homo sapiens
Source: Harmonizome dataset DeepCoverMOA Drug Mechanisms of Action
Set type: drug perturbation
Association: gene-small molecule associations by differential expression of gene following small molecule perturbation
Measurement: protein expression by mass spectrometry

High expression (98):
HELQ, SFR1, TGFBR1, HOXB9, HOXA10, H3C1, PKNOX1, MKX, BHLHA15, TMEM98, CDKN1B, PDGFC, PCGF3, NAAA, RBMS1, TMEM64, ZNF239, EXPH5, SLC6A8, NUDT14, COMMD6, TTC3, NDUFAB1, ZNF711, CDC42EP2,
BHLHE40, SYTL1, PLD1, FAM135A, SLC25A38, TMPO, FERRY3, PKHD1L1, KLHL25, RMND5B, PRXL2A, CACNB3, FGG, EIF4EBP2, SLC7A6, SIMC1, BLTP1, MID1IP1, IMMT, ZCCHC10, TSPAN4, COL2A1, LYSMD1, FBXW9, RUNX3,
ARL13B, SELENOT, TTC39A, BACE2, RPGR, PCLO, STMN2, NCOR1, C8orf76, GPD1, CLIC6, PROSER3, ABCA7, DAPK1, EEPD1, APOB, LRP11, TOMM5, CETN1, GALNT4, ZNF160, CTDSP1, BRK1, TMCO4, PTP4A2,
FASTK, FMNL1, UBE2G2, TIMM17B, GEN1, ERCC6L2, MRPS18C, HNRNPU, DENND2D, NECTIN3, KLHL23, FGA, GRTP1, CPTP, KIF18B, ACTL8, AXIN1, CRAT, CMPK2, ACVR2A, PJA1, CSNK1G3, MINDY2

Low expression (100):
ZFAND2A, HBB, FAM171B, DDIT4, TMEM97, ATP8B2, LEPROTL1, PPP1R15A, SGSH, CPLANE1, ZBTB6, MIDN, TMEM184A, PPP2R3C, OSGIN1, AUNIP, NFE2L2, HERPUD1, TMLHE, FAM110C, ATP8B1, LRP1, ZNF460, HIF1A, TMEM59,
SAXO6, CLCN3, CAMKMT, ZC3H12C, AXIN2, VWDE, FTL, PDP2, SKIL, EPOP, ZNF581, PXMP4, MTERF2, DSTYK, TLL2, DFFB, F13A1, CTSL, SUCO, KMT5C, KMT2B, TMEM39A, NDFIP1, SHANK2, ASAP3,
RAB6D, VAV1, SLC25A39, UVRAG, AZIN1, MACC1, GPANK1, CCDC102A, SEPHS2, SLC2A3, ATF3, BMERB1, KLF2, OLFML3, GGPS1, SLC12A4, RNF111, NMNAT3, ABHD3, AMOT, ASTE1, SERPINE1, BSDC1, SHC4, BLTP2,
DCHS2, ZNF205, ADCY10, KIFC3, CD58, KBTBD8, ETS1, UPP1, UGCG, UBXN2A, ZNF655, MAP2, ZNF142, FTH1, LCOR, LRRC58, SPNS1, PDCD7, ALOXE3, ZNF600, ZER1, ABCD1, CNTN1, GIGYF1, KATNIP

Gene list: alvimopan
Link: https://pubchem.ncbi.nlm.nih.gov/compound/5488548
